Gene set: BRD-K83972459_-666_MCF7_6.0_h_10.0_um
Species: Homo sapiens
Database: Harmonizome dataset LINCS L1000 CMAP Signatures of Differentially Expressed Genes for Small Molecules
Set type: small molecule perturbation
Association: gene-small molecule associations by differential expression of gene following small molecule perturbation
Measurement: gene expression by L1000 assay

Increased expression (158):
1060P11.3 ABCG1 ACKR3 ADA2 ADM ALDH6A1 ALDOC ANKRD10 ARL4C ATP1B1 BASP1 BNIP3L BRD2 BSG BTG1 BTG2 CALM1 CAV1 CCND2 CD74 CD9 CDK19 CDKN1C CEMIP2 CITED2
CLCN3 CLIC4 COL11A1 CTH DNAJB9 DSC3 DSP DUSP4 DUSP5 FBXO21 FBXW2 FLNA FN1 FOXN3 FOXO3 FSD1 FXYD3 FZD5 FZD7 G0S2 GABARAPL1 GADD45B GATA6 GCLC GLS
GREM1 GRN GSDMB GSTA4 H1-2 H2AC25 H2AC6 H2BC21 H2BC4 H2BC5 H3C10 H4C8 HBP1 HECA HLA-A HLA-B HLA-C HLA-E HLA-F HLA-G IFI27 IFI6 IFITM1 IGFBP5 INHBA
INSIG1 IRS2 ITGA6 JAG1 JUNB KCNK3 KDM3A KDM7A KLF4 LCK LGMN LPIN1 LRP4 MAN2A1 MAOA MAP1LC3B MARCHF3 ME1 MFAP5 MKRN1 MN1 MSN MTSS1 NCAM1 NDN
NEB NLRP2 NPC1 NR4A2 NT5E OGA PAPSS1 PBX3 PBXIP1 PCK1 PCK2 PIP5K1B PLD3 PLPP3 POLR2L PRUNE2 PSAP PSAT1 PTCH1 PTP4A1 RETSAT RGS2 RHOB RNMT RPS6KA2
SAT1 SDC4 SERPINE2 SERPINI1 SH3YL1 SIDT2 SIK1 SORBS1 SOX9 SPINT2 STXBP1 SULF1 TIAM1 TIMP3 TIPARP TKTL1 TMEM45A TNFSF9 TNS1 TPP1 TRIB2 TSPAN12 TSPAN7 TST TUFT1
TXNIP UCP2 UNC13B VIM YPEL5 ZCCHC14 ZNF331 ZNF451

Decreased expression (54):
- ATF1 (activating transcription factor 1)
- B3GNT1
- C2CD2 (C2 calcium dependent domain containing 2)
- CCL19 (C-C motif chemokine ligand 19)
- CD58 (CD58 molecule)
- CHL1 (cell adhesion molecule L1 like)
- CHORDC1 (cysteine and histidine rich domain containing 1)
- CTPS2 (CTP synthase 2)
- CXCL8 (C-X-C motif chemokine ligand 8)
- DCK (deoxycytidine kinase)
- DDX39A (DExD-box helicase 39A)
- DKK1 (dickkopf Wnt signaling pathway inhibitor 1)
- EREG (epiregulin)
- ESR1 (estrogen receptor 1)
- EXOSC4 (exosome component 4)
- FHL2 (four and a half LIM domains 2)
- FLT3 (fms related receptor tyrosine kinase 3)
- FTO (FTO alpha-ketoglutarate dependent dioxygenase)
- GABPB1 (GA binding protein transcription factor subunit beta 1)
- HBD (hemoglobin subunit delta)
- JMJD6 (jumonji domain containing 6, arginine demethylase and lysine hydroxylase)
- KEAP1 (kelch like ECH associated protein 1)
- LAT2 (linker for activation of T cells family member 2)
- LOC100505650
- MCM5 (minichromosome maintenance complex component 5)
- MRPL58 (mitochondrial ribosomal protein L58)
- NR2F6 (nuclear receptor subfamily 2 group F member 6)
- NSMAF (neutral sphingomyelinase activation associated factor)
- NUP85 (nucleoporin 85)
- OBSL1 (obscurin like cytoskeletal adaptor 1)
- PARP2 (poly(ADP-ribose) polymerase 2)
- PNN (pinin, desmosome associated protein)
- POLE2 (DNA polymerase epsilon 2, accessory subunit)
- PPIF (peptidylprolyl isomerase F)
- PPP2R3C (protein phosphatase 2 regulatory subunit B''gamma)
- PRR7 (proline rich 7, synaptic)
- RFC3 (replication factor C subunit 3)
- RFX5 (regulatory factor X5)
- RRS1 (regulator of ribosome synthesis 1)
- SHCBP1 (SHC binding and spindle associated 1)
- SLC11A2 (solute carrier family 11 member 2)
- SLC19A1 (solute carrier family 19 member 1)
- SORBS3 (sorbin and SH3 domain containing 3)
- SORL1 (sortilin related receptor 1)
- SPDEF (SAM pointed domain containing ETS transcription factor)
- SPRY2 (sprouty RTK signaling antagonist 2)
- SUV39H1 (SUV39H1 histone lysine methyltransferase)
- SYNGR1 (synaptogyrin 1)
- TBX2 (T-box transcription factor 2)
- TCERG1 (transcription elongation regulator 1)
- TFPI2 (tissue factor pathway inhibitor 2)
- TIPIN (TIMELESS interacting protein)
- TMEM109 (transmembrane protein 109)
- TNFSF13 (TNF superfamily member 13)
